# LAG3

Organism: Homo sapiens
Source: CM4AI KOLF21J CRISPRi Gene Perturbation Atlas, Harmonizome

Up-regulated genes (226):
TAF1D, NT5C1B, PDE6G, SFXN3, COL15A1, XCL1, ARHGAP15, GTPBP2, P2RX2, NPAS4, C1QTNF1, SFTPD, CATSPERT, MTNR1B, TBATA, LHFPL7, TMOD3, DUSP26, LOC124904411, KCNJ11, CYSRT1, CIMAP1D, CIMIP7, SNTN, TNFRSF19,
VN1R1, FIBCD1, ASIC4, SPAM1, SCNN1B, APOBEC4, H2BC13, GNB1, TAS1R1, MUCL3, CRNKL1, ATPAF2, RSPH4A, CNTN6, LCP2, CACNA2D4, HBA2, IL27, TMEM196, SLC16A6, COLEC10, ABLIM3, TMEM132D, BABAM2, OR52N2,
LIMS4, DALRD3, MT1M, PECAM1, PHGR1, LOC124901449, AQP5, DRD2, FAM86B1, RGPD5, MEIKIN, TMEM100, MYADML2, CABP4, NIPA2, CXCR5, IL1A, RASSF10, IMPG1, LTB, KCNN4, ATP2B1, HK3, POTEI, LGALS7B,
GNAT2, OSBPL8, RELL1, RTF1, CFAP100, CYP4F12, TNN, ARL5C, CFAP61, AWAT2, OAZ3, XCR1, EBF2, FGL2, CRYBB3, TM4SF1, MARCHF6, TMEM82, EDC4, DHX33, LRRIQ3, AKR7A3, SERPINB5, POU2AF2, KDM6A,
VWA3A, CALR3, TMPRSS3, RTBDN, CAPS, TRAF3IP3, CFAP54, CYP2A6, PRAM1, TAS2R46, SPEGNB, DMP1, RFWD3, TMEM151A, TCIM, RNASE9, SCML1, SKOR2, SCGN, CACNG1, FOSB, CXCL2, LCT, DNTTIP1, KLK15,
PYHIN1, PJVK, WNT3, CHRM1, ITPKA, TMPRSS11F, AKNAD1, ANKRD30B, NSG2, C10orf105, KCNA5, KCNC2, UCK1, TROAP, S100A1, RTL5, PADI1, PON1, KIF19, SFRP4, TIE1, OR6B1, ZBED1, SLC5A3, NUTM2D,
SMIM41, KCNH3, XPO7, PLA2G4D, TMEM208, LIPC, KPNA5, NGEF, STKLD1, OR2A25, MSC, CLNS1A, TTBK2, SPINK13, ZNF132, ALG10B, DNAJC5G, ADIRF, CYP51A1, CYP2C8, TEKT1, DOK1, KNOP1, NUP62, MOG,
DSG3, HORMAD1, FAM177B, AMN, SELL, LRRC73, UCN, TULP2, EFCC1, LRRC19, C1QTNF12, SRP19, GPR55, HS3ST6, CSAG3, AGAP2, DTHD1, CXCR6, LGALS9, ZNF366, LILRA4, IL1R1, TMEM158, SIRT5, KLF16,
TRIM15, CCNB3, SHISA8, CFAP43, CD52, DCLRE1B, ADAM18, WDR64, ELAVL4, DYNAP, EZHIP, TDRD6, USP28, DZIP1L, CRIP2, SPNS3, STEEP1, DPEP2NB, LVRN, UBXN2A, AANAT, SLC6A20, RBP4, SIM2, LEP,
MOSPD1
